CRCGN009_HEPG2_24H:E12
Homo sapiens, Harmonizome dataset Carcinogenome Chemical Perturbation Carcinogenicity Signatures

o,o-diethyl o-(4-nitrophenyl) thiophosphate 0.66 um perturbation at 24 h in HEPG2 (Carcinogenome)

Set type: small molecule perturbation
Association: gene-small molecule perturbation associations by differential expression of gene following small molecule perturbation
Measurement: gene expression by L1000 assay

Increased expression (21):
E2F2, MAP7, VGLL4, RPL39L, INTS3, LCN2, AGL, NOSIP, INPP4B, PPP1R13B, DIPK1A, TIAM1, MLLT11, DEAF1, PACSIN3, IKZF1, MAP3K4, SIRT3, MCUR1, BIRC2, DDX10

Decreased expression (24):
- LDHD (lactate dehydrogenase D)
- OXA1L (OXA1L mitochondrial inner membrane insertase)
- FGFR4 (fibroblast growth factor receptor 4)
- TLR4 (toll like receptor 4)
- HERPUD1 (homocysteine inducible ER protein with ubiquitin like domain 1)
- UBE3C (ubiquitin protein ligase E3C)
- TMEM109 (transmembrane protein 109)
- DNM1L (dynamin 1L)
- KDM3A (lysine demethylase 3A)
- ZNF586 (zinc finger protein 586)
- GDF15 (growth differentiation factor 15)
- CDKN1B (cyclin dependent kinase inhibitor 1B)
- ENOPH1 (enolase-phosphatase 1)
- DHRS7 (dehydrogenase/reductase 7)
- NRIP1 (nuclear receptor interacting protein 1)
- ST6GALNAC2 (ST6 N-acetylgalactosaminide alpha-2,6-sialyltransferase 2)
- CSK (C-terminal Src kinase)
- DNAJB6 (DnaJ heat shock protein family (Hsp40) member B6)
- CCNB2 (cyclin B2)
- FIS1 (fission, mitochondrial 1)
- TLE1 (TLE family member 1, transcriptional corepressor)
- DERA (deoxyribose-phosphate aldolase)
- ZMIZ1 (zinc finger MIZ-type containing 1)
- RTL8C (retrotransposon Gag like 8C)
